Organism: Homo sapiens
Source: Harmonizome dataset LINCS L1000 CMAP Chemical Perturbation Consensus Signatures
Set type: small molecule perturbation
Association: gene-small molecule associations by differential expression of gene following small molecule perturbation
Measurement: gene expression by L1000 assay

Increased expression (289):
ZNF430, GLOD4, HTR1E, GRM3, BDH1, NKX2-5, H1-0, SERGEF, ANKRD49, PRKAA2, CNPY4, COX11, ADGRF1, CENPO, H2BC3, AGAP2, GMPR2, GATC, IFT22, STK16, PRR5L, TUBD1, GULP1, CPVL, NUBPL,
PHB1, SNHG32, ZNF224, GP1BB, TMEM62, LHPP, COA1, ERGIC3, PSD, CHRNB1, ABHD18, TBX4, RAB8A, POLR2H, PHC3, UNC13A, CDR1, CCNB1IP1, ELAVL3, CCN3, OXSM, SMIM2, MAP6D1, CGREF1, TAS2R4,
ST20, KCNJ8, ZNF205, ACTR5, RFC2, ZNF652, MYL10, PRDX1, CPNE1, GPR157, IFNA2, ACAD10, SLC19A4P, RXYLT1, CNOT7, MRE11, ENOX1, TTC4, DBH, PRELID3A, DAPK2, MOBP, PRKACG, ZNF506, ZNF639,
BCAS1, POLR1D, CSRNP3, CHMP1B, IFT52, ERO1A, OMG, SPAG4, H1-3, AKAP5, ZNF669, CAMLG, THAP3, ABCB1, FLCN, SLC9A5, FAABTP, CLSTN3, OSGEPL1, CYP11B2, NEDD8, PPIH, SLC25A23, GSS, SLC25A12,
POLE3, NQO1, SF3B5, NPIPB3, SLC44A1, LSM4, ARMCX5, RNF170, TMED3, TPMT, HDHD3, SLC44A4, ACP5, KCNE4, MRPL52, GABRA1, SLC50A1, C8orf44, POLR3K, TSPAN31, TP53TG5, TUSC2, DOP1B, TSPOAP1, POLR2L,
TBC1D12, PARD6A, GPN1, FAM171A1, BSPRY, PSMC1, ST3GAL4, ZNF37BP, LSM3, NPRL2, GPR143, CYP20A1, H2BC15, ZNF273, GSTP1, NME6, SYNGR2, SPATS2, PPP1CA, TBX6, YIPF1, ELOVL1, CYP2W1, IGF2BP1, ELP5,
GINS4, PCDHA10, CHML, CACNG3, ZNF426, POLR2G, DYRK4, ETS2, YAP1, STEAP4, PDIA2, POLR1F, PMS2P3, LINC00472, ATP5MC2, DSCC1, MYO7B, RNF121, WDR76, KLHL27, CNPPD1, MRPL40, EIF3I, LPAR1, USP49,
ABI3BP, MAGT1, MAP1LC3C, LINC00339, PEX3, DYNC2LI1, CDX2, KPNA5, CATSPERB, ATP5MC1, LDAF1, SLC27A5, CLCF1, CENPX, ZNF136, ANO10, CIAO1, FMOD, MOG, OSGIN1, NTAQ1, BANK1, NSMCE4A, ELAC1, EEF1D,
C21orf91, CCDC106, ZMYM6, RNLS, IFNB1, SLC39A4, STAMBP, MTHFS, ABCA11P, PSMD13, CD79B, CXCR6, GPR162, CLDN4, RETSAT, LZTFL1, VEZT, MPP1, IQCC, BBOF1, ZNF85, TBCE, ZNF91, EMC3, ADAMDEC1,
MECR, METTL1, POLG, SUGCT, PCDH11X, ELP6, PLIN3, CELA2B, CYP2A13, MARCHF5, LINC01587, ACP6, TCIM, ZNF556, GEMIN6, IFT46, METTL8, CAMKMT, NDUFAF7, MROH9, PCLO, RECQL4, ASNSD1, HK2, HMX1,
RBM17, LAMA3, KIAA0586, ZNF536, LAMA1, ZNF768, SIGLEC8, GFM1, SIX1, NABP2, OAT, DLGAP2, SNRPN, TSPAN1, LYRM9, COA3, C3orf52, MKRN2, RAB40A, OGFOD2, SNAPC3, QTRT1, BLNK, RPS14P3, DSN1,
LRRC37A3, BLK, TRMT2B, SCN2B, PDP1, CRBN, CYP7B1, MUC4, ATP5MG, TIMM50, GCAT, ACOT9, VPS11, NDC1

Decreased expression (253):
FEZ1 ASCC3 PXN EPHB1 ARHGEF11 NID1 SYNGR4 TDRKH FBXW2 RCVRN HIPK1 SOX13 PCMTD2 LPIN1 UFM1 GH1 SUN1 RAMP2 HNRNPH3 TPR TMEM131 GSTA1 CNOT6 CLASP1 PTPRZ1
RSPH6A CETP TFAP2C CRYBA4 ADH5 PTPN11 VPS13B RO60 KDR ELOVL6 FUT1 SLC36A1 PCDHGA3 SMTN AVL9 MAP3K9 PRRC2B KDM6B TFAP2A TNFRSF25 ELAC2 SMARCC2 CRYBG1 NAA11 UBE2L6
LMNA NCSTN TPP1 SOAT2 DISC1 GUCA1A PCBP1 RASIP1 ADD2 ZGPAT HMBOX1 IFI16 SOHLH2 NF1 UBE3B NLRP2 TNNI3 SLC35E2B MIER2 SAGE1 CAMSAP2 MLEC YES1 SPTBN5 FAM20B
FBXL5 CSHL1 TLN1 ZNF550 ST8SIA5 RERE SF3A1 FOXN3-AS2 YWHAH-AS1 MTREX SRGAP3 C22orf46P CDH5 PAFAH1B1 DUSP6 RGSL1 PLAA PARVB SPG11 CLIP3 ATP2A2 H2AZ2 DDX17 SF3B4 F8
BMERB1 BAG6 C8B UBAP2L RTL8A CACNG4 GCN1 HRH3 PRKACA HRC CETN1 CSH1 PANK3 PCDHGC3 SLC6A2 NAA35 DTNA RANBP2 WASF2 NEUROD2 KRT81 OLFML3 SERPINB2 MEST JARID2
ATP8A2 CBS ZFP36 WWP1 BFSP2 KANSL3 SUSD6 NES DDX5 PCDHB1 NRCAM GRID2 SDC3 ITGA5 SORBS1 PER3 LARP4 MEX3C MAPK7 EIF4G2 CCNE1 BTG4 LPCAT1 SEC14L1 HLA-B
DDX42 NPIPA1 KATNIP APOL6 ZFHX3 HTATSF1 PCDH17 ANKS1A PLXNA1 SORL1 STX6 ARFGEF1 MGAM KLK13 ZNF106 KLHDC2 ENOSF1 GSE1 MDFIC HNRNPA2B1 SERPIND1 PLA2G2E PLXNB2 NPR3 ATN1
AGPAT1 ATRN DNMT1 DRD3 LCAT CASKIN2 PRR36 ATF6B MINK1 GHRHR RAB11A DMPK CYB5R2 MYH6 DUSP2 IGF2R PCGF3 EWSR1 ARL4C PPP1R17 PNPLA6 YTHDC2 PSMD5 SUPT20H FASN
HNRNPA3 PRG4 MPDZ DPYSL2 CDH12 CSNK2B GTPBP4 ZYX SCARB1 BHMT PRL HIVEP1 MPZ COL5A3 AREG PLA2G2F BAZ1B TUG1 CRCT1 NDEL1 YIPF3 PALMD NR1I3 MAF OR12D3
KCTD12 TET3 ASCC2 APOM HCFC1 RALYL IGSF3 C6orf62 ADAM30 GSTA3 NAA60 SH3BP5 ZEB1 DST ARID1A HS2ST1 NPC1L1 SLC20A1 CDH18 HNRNPM ACSL1 POPDC3 SYPL1 ARHGEF12 TMX4
CD36 YTHDC1 DHX29

Gene list: BRD-K23701005
